THRA MUT HUMAN GSE29159 CREEDSID GENE 1695 UP
Homo sapiens, ChEA3 benchmark signatures

Content: genes that go up after a single transcription factor is knocked out, knocked down or overexpressed (GEO study)

Genes (306):
ABCB1, ABCC2, ABCD3, ABCE1, ACAT2, ACSL3, ADAM9, ADGRG6, AFP, AGPS, AKR1C3, ALB, ALDH18A1, AMD1, ANKRD1, ANP32AP1, APOB, APOH, ARF4, ARFGEF2, ARHGAP12, ARHGAP5, ARL5B, ARPC3, ASH2L,
ATAD2, ATP2B1, BAZ1A, BMS1, CANX, CAP2, CCN2, CCNG1, CCT2, CCT5, CCT6A, CD164, CDC42, CDC50A, CDC6, CDH2, CDR2, CEMIP2, CEP20, CFL2, CKAP5, CLIC1, CLIC4, CLTC, CNBP,
CNOT1, COPB2, COPS2, CPD, CSE1L, CSNK1A1, CTNNB1, CYP51A1, DCBLD2, DCUN1D1, DDX18, DDX21, DDX42, DDX5, DDX6, DEK, DNAJB11, DNAJC10, DTD2, EBNA1BP2, EEF1A1, EEF1G, EHBP1, EIF2S3, EIF3A,
EIF3E, EIF3M, EIF4A1, EIF4G2, EIF4H, EML4, ENPP1, EPRS1, ERRFI1, FAM169A, FAT1, FAU, FDFT1, FGG, FN1, G3BP1, G3BP2, GARS1, GCLC, GCSH, GDF15, GDI2, GFPT1, GLO1, GMPR2,
GNL2, GPC3, GSPT1, H1-4, H1-5, H2AC18, H2AC20, H2AC4, H2BC14, H3C10, H3C2, H3P6, H4C3, HACD3, HDAC2, HEATR1, HEATR5A, HECTD1, HMGCR, HMGCS1, HNRNPA1P10, HNRNPA1P33, HNRNPA1P6, HNRNPC, HNRNPF,
HNRNPH1, HNRNPK, HNRNPU, HS2ST1, HSP90AB1, HSP90B1, HSPA4, HSPA5, HSPA9, HSPD1, HSPH1, IDI1, IL6ST, IPO7, ITCH, ITGA2, ITGA6, ITGAV, KIF5B, KPNA3, KRT18, KRT19, LAMB1, LAPTM4A, LARP4,
LMAN1, LRPPRC, LRRC59, LYZ, MALAT1, MAP4K4, MAPRE1, MARCHF7, MAT2A, MATN3, MBIP, MCFD2, MCL1, MCM8, MIR622, MOB1A, MPLKIP, MRPL47, MTHFD2, NACA, NAP1L1, NCOA4, NGDN, NMD3, NOP58,
NQO1, NRAS, NUCKS1, NUCLEOLIN, NUDT21, NUP43, NUS1P3, OXA1L, PAICS, PAIP2, PAQR9, PCM1, PCNA, PCNP, PCYOX1, PDIA4, PGRMC1, PHF3, PLEKHB2, PNN, PNPT1, PPP1CC, PRDX6, PRKDC, PRMT5,
PRORP, PRPF40A, PSMA6, PSMB5, PSMD7, PSME2, PTCD3, PTGES3, PUM2, RAB1A, RACK1, RANBP2, RBBP4, RBM39, RELN, RGPD2, RMRP, RN7SK, RNA18S5, RNU5E-1, ROCK2, RPF2, RPL13AP20, RPL13AP5, RPL14,
RPL3, RPL4, RPL7L1, RPN2, RPS4X, RPS6, RPS6KA3, RRN3P2, SCFD1, SCGN, SEC23A, SEC31A, SELENOP, SESTD1, SET, SF3B1, SKA2, SLC2A1, SLC2A3, SLC38A1, SLC38A2, SLC7A11, SMARCA1, SMARCA5, SMG1P2,
SMG1P5, SMG1P7, SNORA73A, SNORD116-14, SNORD116-19, SNRNP200, SNX6, SPATS2L, SPP1, SPTBN1, SRP14, SRP54, SSB, SSR1, SSR3, ST6GAL1, STK4, STRN3, SUPT16H, SUZ12, TARS1, TFAM, TFPI, TFRC, TGFBR3,
THRAP3, TIA1, TJP2, TM4SF1, TM9SF3, TMED2, TMPO, TNFRSF10B, TOB1, TOP1, TOP2A, TPT1, TRAPPC6B, TRIM24, TRIP12, TTR, TXN, TXNRD1, U2SURP, UGDH, UGT2A3, USO1, VMP1, VPS35, WDR43,
XPO1, YBX1, YME1L1, ZC3H15, ZMPSTE24, ZNF765
